Organism: Homo sapiens
Source: Enrichr library LINCS L1000 Chem Pert
Set type: genes differentially expressed after treatment with a drug or compound
Resource: https://clue.io/

Up-regulated or higher (121):
IL27RA IER3IP1 AKR1A1 AKIRIN2-AS1 LILRB3 ADAMTS13 FAM234B ARHGAP28 ARHGAP19 NPAS2 CLDN7 EPS8 ALPK1 TMEM161A CLEC7A WFDC8 AKAP8L KCND3 ACTL6B ADRA1A ITGB4 NRP1 GJD2 TMPRSS3 ID4
PMPCA NOS2 MARS1 NR2F6 RBMS1 MIS18A LCN2 TBC1D1 ATXN2L MAGOHB BDH2 KLHL26 ST3GAL6 PRDM5 IL12A ARHGAP35 MFNG TMEM177 TCF7 CHML PPFIBP2 ST8SIA3 IBTK ADCYAP1 ITIH4
SIGLEC8 CEP72 TFPI TNPO2 TAF6 BAZ2A ITGB3 TCF12 HAVCR1 UBR5 APOOL KIF22 IL13RA1 ADARB1 DPM2 TM4SF1 ITGB5 CDK16 ACOX1 NPR3 EIF3M HNRNPA3 NTRK2 IL22RA1 MLNR
FRMPD1 PRDM9 SMC3 ASS1 LRTM1 OGT JUN TBX10 PNLIPRP2 YRDC HUNK EIF5A XK KHDRBS3 WASHC3 CAND1 AGER IGHM TCF3 PMP22 ATP5F1D RUVBL1 FPGS ZBTB24 CCND1
HOOK2 OGDH DNASE1L2 RPAIN PTPN22 STK10 KCNQ2 KIF18A SEC63 LGR4 CGA PDE3B MAP3K3 TDRD3 ZNF10 RPUSD2 RENBP PRDM16 NPBWR2 PRR16 CA4

Down-regulated or lower (94):
- A1CF (APOBEC1 complementation factor)
- AAK1 (AP2 associated kinase 1)
- ABCA1 (ATP binding cassette subfamily A member 1)
- ACAT2 (acetyl-CoA acetyltransferase 2)
- ACTL7A (actin like 7A)
- ADGRE5 (adhesion G protein-coupled receptor E5)
- AGK (acylglycerol kinase)
- AICDA (activation induced cytidine deaminase)
- ALOX12 (arachidonate 12-lipoxygenase, 12S type)
- ANXA5 (annexin A5)
- AP2S1 (adaptor related protein complex 2 subunit sigma 1)
- APOC1 (apolipoprotein C1)
- ARMCX2 (armadillo repeat containing X-linked 2)
- ARPC2 (actin related protein 2/3 complex subunit 2)
- ARSL (arylsulfatase L)
- ASB1 (ankyrin repeat and SOCS box containing 1)
- ASIC2 (acid sensing ion channel subunit 2)
- ATP6V1D (ATPase H+ transporting V1 subunit D)
- ATXN7L1 (ataxin 7 like 1)
- BCAT2 (branched chain amino acid transaminase 2)
- BFAR (bifunctional apoptosis regulator)
- BLNK (B cell linker)
- BLOC1S1 (biogenesis of lysosomal organelles complex 1 subunit 1)
- BNC2 (basonuclin zinc finger protein 2)
- BSPRY (B-box and SPRY domain containing)
- C2CD5 (C2 calcium dependent domain containing 5)
- CACNB1 (calcium voltage-gated channel auxiliary subunit beta 1)
- CACNB2 (calcium voltage-gated channel auxiliary subunit beta 2)
- CALM1 (calmodulin 1)
- CASP6 (caspase 6)
- CBR3 (carbonyl reductase 3)
- CCT8L2 (chaperonin containing TCP1 subunit 8 like 2)
- CD84 (CD84 molecule)
- CDV3 (CDV3 homolog)
- CENPC (centromere protein C)
- CFLAR (CASP8 and FADD like apoptosis regulator)
- CHI3L1 (chitinase 3 like 1)
- CHST2 (carbohydrate sulfotransferase 2)
- CLEC4M (C-type lectin domain family 4 member M)
- CNOT6 (CCR4-NOT transcription complex subunit 6)
- CNTLN (centlein)
- CUL9 (cullin 9)
- CYLD (CYLD lysine 63 deubiquitinase)
- DAXX (death domain associated protein)
- DERA (deoxyribose-phosphate aldolase)
- DHX9 (DExH-box helicase 9)
- DIAPH1 (diaphanous related formin 1)
- DNAAF2 (dynein axonemal assembly factor 2)
- DPYD (dihydropyrimidine dehydrogenase)
- DSCC1 (DNA replication and sister chromatid cohesion 1)
- EAF2 (ELL associated factor 2)
- EML3 (EMAP like 3)
- ESRRA (estrogen related receptor alpha)
- FERMT2 (FERM domain containing kindlin 2)
- FLOT1 (flotillin 1)
- GALNS (galactosamine (N-acetyl)-6-sulfatase)
- GATA3 (GATA binding protein 3)
- GOLGA7 (golgin A7)
- HAND2 (heart and neural crest derivatives expressed 2)
- HESX1 (HESX homeobox 1)
- HFE (homeostatic iron regulator)
- HIKESHI (heat shock protein nuclear import factor hikeshi)
- HLF (HLF transcription factor, PAR bZIP family member)
- HLTF (helicase like transcription factor)
- HNRNPH2 (heterogeneous nuclear ribonucleoprotein H2)
- HRK (harakiri, BCL2 interacting protein)
- INPP1 (inositol polyphosphate-1-phosphatase)
- ITGB5 (integrin subunit beta 5)
- KHDC4 (KH domain containing 4, pre-mRNA splicing factor)
- LYRM1 (LYR motif containing 1)
- MOK (MOK protein kinase)
- MTERF3 (mitochondrial transcription termination factor 3)
- NGRN (neugrin, neurite outgrowth associated)
- NOSIP (nitric oxide synthase interacting protein)
- NUP93 (nucleoporin 93)
- OXCT1 (3-oxoacid CoA-transferase 1)
- PAK6 (p21 (RAC1) activated kinase 6)
- PHGDH (phosphoglycerate dehydrogenase)
- PHKG2 (phosphorylase kinase catalytic subunit gamma 2)
- PLSCR3 (phospholipid scramblase 3)
- PSIP1 (PC4 and SRSF1 interacting protein 1)
- PVRIG (PVR related immunoglobulin domain containing)
- RALA (RAS like proto-oncogene A)
- RHOV (ras homolog family member V)
- RRN3 (RNA polymerase I transcription factor RRN3)
- RXYLT1 (ribitol xylosyltransferase 1)
- SCP2 (sterol carrier protein 2)
- SLC75A1 (solute carrier family 75 member 1)
- SQOR (sulfide quinone oxidoreductase)
- STAT5B (signal transducer and activator of transcription 5B)
- STMN1 (stathmin 1)
- TWF2 (twinfilin actin binding protein 2)
- ZNF586 (zinc finger protein 586)
- ZNF862 (zinc finger protein 862)

Gene set: CPC006 SKLU1 6H-BRD-K49371609-0.09
